Organism: Homo sapiens
Source: ChEA3 benchmark signatures
Content: genes that go up after a single transcription factor is knocked out, knocked down or overexpressed (GEO study)

Genes (294):
FUCA1, TLR3, RAB30, SAT1, OAS1, SULF2, FAM91A1, PROCR, ZDHHC20, MFAP3, PHF11, RNU6-1, RNA5S9, MX1, ADAM23, IFITM3, FBXO32, ARFGEF2, VAMP4, TRIM5, RTP4, IL6, TRIO, UBFD1, IRF1,
IRS1, NAPG, HLA-E, MIR503HG, H2AC19, IFITM1, TLCD5, DUX5, TCF4, ANKRD40, IFI44L, LY6E, TBC1D2, TSPAN10, LAP3, BATF2, HERC6, H2AC6, STOM, IFI6, TGFB2, IFIT1, HMOX1, EDN1, RGS2,
ISG15, OGFRL1, HLA-B, XAF1, IFIH1, H1-2, USP30, MYO6, SP100, TCP11L1, CXCL8, HBB, EPSTI1, TMEM62, CXCL10, ZC3HAV1, IFIT3, UBA7, H2BC12, SWAP70, ATF2, NINJ1, GPR63, MYD88, PTCHD4,
ZBTB16, STING1, XPC, GSK3B, HELZ2, DYNLL2, RRAS2, HERC5, TMEM170A, RRAD, KRT17, ELAVL2, DUSP19, STAT1, ISG20, PPM1D, BST2, DUX3, RNU6-15P, GMPR, SAMD9, TAP1, GDF15, ELAPOR1, EEA1,
BIRC3, CCL20, LGALS3BP, SLC30A1, LMTK2, ATL3, TENT5A, APOBEC3G, SERTAD1, MGARP, COL7A1, FZD5, APOOL, SLC7A11, TCEA3, PARP14, IRS2, PAPPA, OGFR, SNAR-A1, ARHGEF3, DHX58, GALNT5, IFI16, ZNF79,
TYMSOS, CMPK2, GNAQ, CAMK2D, GBE1, RTTN, IFNB1, FAM114A1, STAT2, SAMD4A, MYBPHL, ATP8B1, MSI2, SAMD8, AEN, FGD4, CRIM1, RNU6ATAC, RSAD2, RALGAPB, OASL, SOD2, PARP10, SLC15A3, TRIP11,
PLEKHA4, CCL5, UBR3, RHOD, NEFM, PIDD1, SC5D, PTPN21, PPP1R15A, NTPCR, TDRD7, PDZD8, STT3B, LIX1L, TAF13, MYO5A, HES4, HSPA4L, TNFRSF14, IFI27, GADD45A, SHISA5, IDE, DDB2, TYMP,
TMEM140, KLHL36, SPPL2A, EIF2AK2, AVL9, MR1, KPNA5, PHC3, CLDN15, PLAAT4, ARIH1, PTPRG, RPL23AP7, SAMD9L, CES2, IFIT2, UBR1, IRF9, FRMPD4, ZNFX1, GADD45B, PCNX1, DNAJC16, HIPK3, BHLHE40,
NHLRC2, SERPINB8, CLDN23, CMBL, RBMS2, NOCT, SCHIP1, LOX, SUSD1, IRF7, TBC1D23, PARP9, ISCU, BCL2L13, RETSAT, MX2, S1PR3, FHIP2A, AHR, TNFRSF10A, VWCE, DDX60L, SPATA18, SP110, H2AC18,
GTF2H3, HP1BP3, KIF5B, CYSRT1, KSR1, TMED10P1, IRAK2, INPP4B, OAS3, GBP1, PSMB8, TTC39C, PARP12, LNPEP, CXCL1, TRIM21, ELOA, UBE2L6, RBMS1, CFB, FBXO6, DCBLD1, IGFBP4, PSMB9, ANKRA2,
MAMDC2, ANKRD13C, H4C14, USP18, NFKBIA, SLC35D1, IFI44, TNFSF13B, CBLL1, TOB1, MDM2, GAL3ST4, AGPS, TRUB1, DDX60, CYP26B1, RELCH, BROX, UGCG, STK17B, TRIM25, PSTPIP2, H4C8, RIT1, EGLN1,
TNKS, FEM1B, SLC25A28, RCAN3, B3GALNT2, CDKN1A, OAS2, LY96, DNAJC3, PLSCR1, SESN1, ZSCAN29, CASK, CD274, ELK3, DKK1, IFI35, MLKL, PAFAH1B2

Experiment: DUX4 OE HUMAN GSE33799 CREEDSID GENE 1430 UP
